Gene set: CPC006 HA1E 24H-16beta-bromoandrosterone-11.1
Species: Homo sapiens
Database: Enrichr library LINCS L1000 Chem Pert
Set type: genes differentially expressed after treatment with a drug or compound
Resource: https://clue.io/

Up-regulated or higher (19):
- IKBKE (inhibitor of nuclear factor kappa B kinase subunit epsilon)
- NOX4 (NADPH oxidase 4)
- IGHM (immunoglobulin heavy constant mu)
- ATP2A3 (ATPase sarcoplasmic/endoplasmic reticulum Ca2+ transporting 3)
- SYNGR3 (synaptogyrin 3)
- H2BC8 (H2B clustered histone 8)
- PTK2B (protein tyrosine kinase 2 beta)
- KIAA0753 (KIAA0753)
- ATP6V0C (ATPase H+ transporting V0 subunit c)
- NUDT7 (nudix hydrolase 7)
- ARHGEF6 (Rac/Cdc42 guanine nucleotide exchange factor 6)
- IKBKB (inhibitor of nuclear factor kappa B kinase subunit beta)
- CD4 (CD4 molecule)
- RASGRP2 (RAS guanyl releasing protein 2)
- PCNA (proliferating cell nuclear antigen)
- BHLHE40 (basic helix-loop-helix family member e40)
- CYP2W1 (cytochrome P450 family 2 subfamily W member 1)
- CALU (calumenin)
- COPZ1 (coat protein complex I subunit zeta 1)

Down-regulated or lower (38):
ABCA5, ABCA6, AGO2, AQP1, ASS1, ATG3, BATF, BLNK, BLOC1S1, BMAL1, CALU, CEP135, CLDN7, CYP2A6, DPF2, DPYD, GADD45B, GHR, GRM5, HESX1, IGFBP1, IGFBP2, KCNMA1, MROH9, NFIB,
PDIA6, PLP1, PLXDC1, PLXNA1, RASA1, SIKE1, SLC22A1, SLC29A1, SSTR3, WDR26, XBP1, YRDC, ZNF329
